Organism: Homo sapiens
Source: CM4AI KOLF21J CRISPRi Gene Perturbation Atlas, Harmonizome

Up-regulated genes (253):
DNAH8, CYP3A43, ADRA2A, SP100, P2RY2, GRIK5, PADI4, DRC1, C6orf118, FUT4, ADRA1A, SOX2, CSAG3, PAPOLB, RD3, TMEM236, LTB, FCRL5, ZNF792, CALHM5, ZAR1L, ACOX2, SH3BP5L, NR1D1, TMPRSS3,
TNFAIP3, SNX29, CASQ1, INO80, TNS4, PHYHIP, CTXN2, KIAA0825, MAGEA4, EXD2, DNAJC28, PRDM16, KYNU, CHTF8, SLC4A5, ZFP36, SLC25A29, EFHB, ZNF441, B3GNT4, DNALI1, FBXO47, ULBP3, CYP46A1, CCDC47,
TMIGD2, G6PD, ZSWIM1, MUSK, PPP2CA, ABCD1, XG, KLRF1, GNB2, HCN2, NEDD1, SCN10A, RIBC2, TTC24, CCDC92, GRIN1, AK8, TBC1D28, TIFA, EIF4E1B, CBLIF, ZNF469, TDRD9, SPINT4, ERVW-1,
LOXHD1, ATP10B, EMILIN3, PCDHGA9, STAB1, SMPD1, OVOL3, MYBPC1, SULT1C4, MSC, LIPC, ZNF841, NOD2, SPMIP8, NEU4, MAP3K19, COX14, CPB2, CLCA2, GYS2, NPIPB11, FKBP6, ZNF230, TMT1B, PSKH2,
TEX35, SYTL3, TRIM31, CHD6, FXYD2, SNCB, SMARCD3, RNF207, HUS1B, TBX3, MTNR1A, FAM178B, WNT3A, GREP1, DNAH10, TMEM234, C2orf66, KIF21B, OASL, SH2D7, LDB3, B3GALT2, ZNF853, DOK7, C2CD4D,
SHBG, SUDS3, SULT2A1, TMC8, FAM221B, LIN37, SLC12A3, MARVELD1, COL22A1, PYCR2, KPNA7, CDH10, GSC2, CHRNB2, P2RX6, FNDC3A, NINJ2, SPMIP3, RASSF6, ASMT, ZNF492, APBB3, CHRNB4, CD19, PSG3,
GPR82, NAT1, JAML, STX8, DAPL1, CYP17A1, ZNF66, SPAAR, AKAP9, FSTL1, PLB1, YIPF7, INSM1, TOR4A, CXCR4, CLCNKB, FAM89A, MOXD1, DNAJC12, RASSF9, RIPPLY2, TINCR, RAB36, KRT222, SP9,
SH2D4B, DDIT3, CD200R1, C17orf78, ABCG8, GSDMA, AP2A1, NUTM2A, INSL3, MAT1A, KCNK2, TMEM204, C8orf48, LRRC3, TIGIT, CATSPERG, COLEC12, MBOAT4, NAT2, HORMAD1, DACT3, EPX, IQSEC3, PDE6A, ZNF624,
HRH4, LRRIQ4, HES3, COL19A1, FNIP1, TDRD12, NR4A2, CD36, NPR3, SLC41A3, NPIPA6, C6orf15, CYP2B6, SLC22A7, TMPRSS7, RASL11A, SCUBE3, TTLL8, RBM46, RASA4B, PLD6, ZNF471, SCNN1D, KCNRG, PPP2R3A,
SLC23A3, CEP19, CARMIL3, JAGN1, KCND1, CALHM2, OSTN, KCNJ9, MTCL3, GFAP, NANOS3, PCDHGA1, PCDHGA11, MMP3, TBATA, ANKRD63, RASSF5, MOK, SERTM1, WDR88, TRAT1, ZNF436, TNFRSF25, LY6G6C, RGS22,
UPP2, CFD, ADGRE2

Silenced gene: RBP5
